Genes Down-Regulated In Myotonic Dystrophy 1 Markes In Human Frontal Lobe GSE68890
Mus musculus, Enrichr library HDSigDB Mouse 2021

Study: GSE68890
Set type: gene signatures collected for Huntington's disease research
Resource: https://www.hdinhd.org/

Genes (18):
- Nipal4 (NIPA-like domain containing 4)
- Matn1 (matrilin 1, cartilage matrix protein)
- Pkd1l2 (polycystic kidney disease 1 like 2)
- Plekhs1 (pleckstrin homology domain containing S1)
- Anxa8 (annexin A8)
- Cfap20dc (CFAP20 domain containing)
- Slc46a2 (solute carrier family 46, member 2)
- Vnn1 (vanin 1)
- Tktl1 (transketolase-like 1)
- Defa31 (defensin, alpha, 31)
- Rho (rhodopsin)
- Erp27 (endoplasmic reticulum protein 27)
- Rbpjl (recombination signal binding protein for immunoglobulin kappa J region-like)
- Gdpgp1 (GDP-D-glucose phosphorylase 1)
- Creb3l3 (cAMP responsive element binding protein 3-like 3)
- Tmem255b (transmembrane protein 255B)
- Slc7a3 (solute carrier family 7 (cationic amino acid transporter, y+ system), member 3)
- Acad8 (acyl-Coenzyme A dehydrogenase family, member 8)
